# DPEP3

Organism: Homo sapiens
Source: Harmonizome dataset CM4AI KOLF21J CRISPRi Gene Perturbation Atlas
Set type: gene perturbation
Association: gene-gene perturbation associations by differential expression of gene A following perturbation of gene B
Measurement: gene expression by RNA-seq

dipeptidase 3 (NCBI Entrez Gene Database, 64180)

Increased expression (259):
SPDYC, PLEK2, GDF6, NPIPB8, GNRHR, MMP20, TAS2R19, MPL, RASSF6, LGALS4, PABPC1L2B, FGFBP1, GPR20, TAL2, TMEM179, SAA1, TRPV5, IL1R1, OOSP1, FGFBP2, FABP12, DENND6B, MYO1A, GALR3, CYSRT1,
TPH1, CCR10, MILR1, LTK, LRRN4CL, NLRP1, NLRP6, LPA, PRSS21, BTBD19, SP9, GYS2, RNF39, NMUR1, IL16, CFAP54, STEAP4, PANO1, WDR93, SOX30, SLAMF1, TAS2R31, IGFL3, OR8A1, FOXD1,
CDX2, MAGEA4, MUC1, GLUD2, PRSS41, GGT5, ALOX15, SCN2B, ARHGDIB, KLHL35, SRL, ISCA1, NDRG1, COX4I2, ENPP6, RXFP4, RS1, ZNF467, TMIE, SERPINE1, HSD3B7, OLIG1, SULT1A4, CEP295NL, MEOX2,
ASB17, ULBP1, ASPA, TNFSF10, IL31RA, CSMD3, OR2B6, LTBP2, TUBA3D, BBS5, TMEM191B, CCL5, UCP1, AIFM3, CD48, GYPB, TBC1D10C, VN1R1, THBD, MAJIN, TTC16, CFAP276, SVOP, SAMD5, CTXN2,
MUCL3, BAHCC1, TAFA4, HPD, SLC6A17, SLC52A1, FAM177B, CPLANE2, IL36R, MAB21L1, CGB7, RSPH10B, SMIM17, OOSP4A, LRRC8C-DT, CCNA1, CNR2, GBX1, GBX2, SLC17A3, FAM90A24, OR52N2, MZB1, CFB, LAMB3,
OTP, SLC67A1, PRTN3, CFAP126, NYX, MYADML2, LY6S, CITED1, C11orf42, DDI1, LMOD3, CABCOCO1, GATA6, CHRM1, PXT1, SPRR2F, SCEL, CLDN16, SLC7A4, NUTM2F, ABCA10, LTB4R2, APOL4, TRPM1, LY6K,
IFITM10, SLX1B, BPIFC, SPNS3, C1QTNF9B, APOBEC3G, SMLR1, PKD2L1, DBX2, IL12A, ROPN1B, DEPP1, LCNL1, ZNF541, CTAGE15, HJV, BTNL8, C11orf97, AQP7, PLPP4, MRLN, MRGPRE, KCNC2, SMIM22, ZAR1,
DCAF12L2, PTH1R, GIPC3, ANGPTL8, TFAP2A, TMEM132D, S100Z, CFD, CBX4, PLAC1, ALKAL1, RPS26, DHRS4L2, SLC45A4, NAGK, DDX50, EIF5A, PDZD8, RBM22, INVS, NACC2, MLST8, ZNF180, RPL22, ARAP1,
NXPH1, CDNF, ZFYVE16, CRIP1, TCEA1, CD36, CLDN12, STAB2, NDRG2, SH3RF1, ACTG1, SEMA3C, DPPA4, BMP8B, TMSB15C, CYP27A1, CBLN1, ARMCX6, UCMA, MIXL1, PLOD1, SPINT4, THAP2, IL6ST-DT, STAB1,
C2orf80, ARMCX1, SEC31B, SMO, CDC25B, PTPRF, RXRA, EVA1A, UBA6, MED9, SIRT7, PHOSPHO2, NUDT2, APP-DT, ZNF782, CXCL3, PIM1, NECTIN2, ECHDC1, POLR2G, YIPF5, CD302, CCDC125, EHMT2, SNRPA1,
FHIP1B, DFFA, EXOSC1, STX6, TXN2, ERLIN2, ARIH2, VSTM2L, SLC25A19

Decreased expression (125):
- C17orf114 (chromosome 17 open reading frame 114)
- PCDHB9 (protocadherin beta 9)
- OLFM3 (olfactomedin 3)
- PAPPA2 (pappalysin 2)
- CC2D2B (coiled-coil and C2 domain containing 2B)
- RLN1 (relaxin 1)
- OR2A42 (olfactory receptor family 2 subfamily A member 42)
- SPX (spexin hormone)
- ITIH6 (inter-alpha-trypsin inhibitor heavy chain family member 6)
- LANCL3 (LanC like family member 3)
- THEM6 (thioesterase superfamily member 6)
- AOC3 (amine oxidase copper containing 3)
- CPZ (carboxypeptidase Z)
- SLC22A14 (solute carrier family 22 member 14)
- PVRIG (PVR related immunoglobulin domain containing)
- SOX21 (SRY-box transcription factor 21)
- ARC (activity regulated cytoskeleton associated protein)
- MASP2 (MBL associated serine protease 2)
- RAB36 (RAB36, member RAS oncogene family)
- BHLHE41 (basic helix-loop-helix family member e41)
- CIMAP2 (ciliary microtubule associated protein 2)
- CFTR (CF transmembrane conductance regulator)
- OAF (out at first homolog)
- PRRT1 (proline rich transmembrane protein 1)
- HSPB6 (heat shock protein family B (small) member 6)
- CAPN11 (calpain 11)
- PPP2R5B (protein phosphatase 2 regulatory subunit B'beta)
- ACTL8 (actin like 8)
- KCNK2 (potassium two pore domain channel subfamily K member 2)
- ZCCHC18 (zinc finger CCHC-type containing 18)
- WFDC1 (WAP four-disulfide core domain 1)
- CDH22 (cadherin 22)
- GPR68 (G protein-coupled receptor 68)
- FRAT1 (FRAT regulator of Wnt signaling pathway 1)
- ACSBG2 (acyl-CoA synthetase bubblegum family member 2)
- TSLIG3C (tRNA splicing ligase complex subunit 3C)
- AMN (amnion associated transmembrane protein)
- DNAH17 (dynein axonemal heavy chain 17)
- SFRP5 (secreted frizzled related protein 5)
- TIGD6 (tigger transposable element derived 6)
- NTF4 (neurotrophin 4)
- ITGAL (integrin subunit alpha L)
- GOLGA8K (golgin A8 family member K)
- FBXL22 (F-box and leucine rich repeat protein 22)
- SLC15A2 (solute carrier family 15 member 2)
- KDM4A (lysine demethylase 4A)
- KIF16B (kinesin family member 16B)
- BICRA (BRD4 interacting chromatin remodeling complex associated protein)
- DYRK1B (dual specificity tyrosine phosphorylation regulated kinase 1B)
- PLEKHA4 (pleckstrin homology domain containing A4)
- EVA1B (eva-1 homolog B)
- VPS41 (VPS41 subunit of HOPS complex)
- NKAIN4 (sodium/potassium transporting ATPase interacting 4)
- ZNF740 (zinc finger protein 740)
- ADCY8 (adenylate cyclase 8)
- SYT11 (synaptotagmin 11)
- PACS2 (phosphofurin acidic cluster sorting protein 2)
- ERC2 (ELKS/RAB6-interacting/CAST family member 2)
- SCRG1 (stimulator of chondrogenesis 1)
- HSPA12A (heat shock protein family A (Hsp70) member 12A)
- COL6A3 (collagen type VI alpha 3 chain)
- MAN2A2 (mannosidase alpha class 2A member 2)
- NPM2 (nucleophosmin/nucleoplasmin 2)
- DLEC1 (DLEC1 cilia and flagella associated protein)
- TSLIG2 (tRNA splicing ligase complex subunit 2)
- PA2G4 (proliferation-associated 2G4)
- MAP2K5-DT (MAP2K5 divergent transcript)
- NPIPA2 (nuclear pore complex interacting protein family member A2)
- ATAD3C (ATPase family AAA domain containing 3C)
- PBX1 (PBX homeobox 1)
- CISD1 (CDGSH iron sulfur domain 1)
- FSTL1 (follistatin like 1)
- GRID2 (glutamate ionotropic receptor delta type subunit 2)
- ABCB8 (ATP binding cassette subfamily B member 8)
- TUBB (tubulin beta class I)
- NOP53 (NOP53 ribosome biogenesis factor)
- ABHD18 (abhydrolase domain containing 18)
- FAM43A (family with sequence similarity 43 member A)
- C4orf51 (chromosome 4 open reading frame 51)
- CRACD (capping protein inhibiting regulator of actin dynamics)
- SLC5A3 (solute carrier family 5 member 3)
- PDGFRA (platelet derived growth factor receptor alpha)
- XIRP2 (xin actin binding repeat containing 2)
- MXRA7 (matrix remodeling associated 7)
- BLZF1 (basic leucine zipper nuclear factor 1)
- SNRNP200 (small nuclear ribonucleoprotein U5 subunit 200)
- CLEC16A (C-type lectin domain containing 16A)
- KCNH5 (potassium voltage-gated channel subfamily H member 5)
- ATG2B (autophagy related 2B)
- ZFHX3 (zinc finger homeobox 3)
- TPM4 (tropomyosin 4)
- FA2H (fatty acid 2-hydroxylase)
- LRRC8D (leucine rich repeat containing 8 VRAC subunit D)
- LMBRD2 (LMBR1 domain containing 2)
- STX8 (syntaxin 8)
- FUCA2 (alpha-L-fucosidase 2)
- FBXL12 (F-box and leucine rich repeat protein 12)
- PBX4 (PBX homeobox 4)
- FIG4 (FIG4 phosphoinositide 5-phosphatase)
- GRHL2 (grainyhead like transcription factor 2)
- ASH1L (ASH1 like histone lysine methyltransferase)
- LAMB1 (laminin subunit beta 1)
- AARS2 (alanyl-tRNA synthetase 2, mitochondrial)
- PEX13 (peroxisomal biogenesis factor 13)
- RABGAP1 (RAB GTPase activating protein 1)
- OSMR (oncostatin M receptor)
- PRKAA1 (protein kinase AMP-activated catalytic subunit alpha 1)
- DBNDD1 (dysbindin domain containing 1)
- HIVEP3 (HIVEP zinc finger 3)
- STRN4 (striatin 4)
- PGM1 (phosphoglucomutase 1)
- ETV4 (ETS variant transcription factor 4)
- KCND2 (potassium voltage-gated channel subfamily D member 2)
- DNAH7 (dynein axonemal heavy chain 7)
- PSME3IP1 (proteasome activator subunit 3 interacting protein 1)
- PLAGL2 (PLAG1 like zinc finger 2)
- NSD1 (nuclear receptor binding SET domain protein 1)
- CREB3 (cAMP responsive element binding protein 3)
- TMED7 (transmembrane p24 trafficking protein 7)
- PIAS3 (protein inhibitor of activated STAT 3)
- WWC3 (WWC family member 3)
- POLR2M (RNA polymerase II subunit M)
- SELENOM (selenoprotein M)
- NUP98 (nucleoporin 98 and 96 precursor)
- RBPMS2 (RNA binding protein, mRNA processing factor 2)
